# MESP1

Organism: Homo sapiens
Source: CM4AI KOLF21J CRISPRi Gene Perturbation Atlas, Harmonizome

Up-regulated genes (214):
ABCC11, ABHD8, ABR, ACADSB, ACAN, ADGRA1, AGXT2, AIFM2, AKR7L, AMDHD2, AMIGO3, ANGPTL6, ANGPTL7, APOBEC3A, APOBEC4, ARGFX, ARHGAP45, ARIH1, ARMC10, ARR3, ATP6V0E2, C1QTNF7, C1QTNF9B, C2orf78, C3orf80,
C5orf46, CAPN14, CCDC34, CCDC6, CCL19, CDH10, CDH19, CELA2B, CFB, CGB2, CHRM4, CHRND, CKS2, CLEC2A, COX4I2, CSF3R, CST4, CWH43, CX3CL1, CXCL13, CYP2E1, CYP3A4, CYP7A1, D2HGDH, DCP2,
DEFB106B, DMTN, DQX1, E2F5, EIF4E2, EPB41L1, EPO, ERRFI1, ERVFRD-1, EZHIP, FAABTP, FBXO31, FGF3, FGF5, FKBP1A, FOSB, FOXJ1, G6PC1, GFAP, GNLY, GNPDA2, GOLGA8K, GPR12, GPR150, GPR160,
GSC2, GSTA2, GSTM5, H2BC9, H4C12, H4C15, HIVEP1, HMGCS2, HNRNPH2, HS3ST6, IFNL4, IL12B, IL17REL, IL22RA1, IL24, IL2RB, INHBB, KAT5, KCNA2, KCNH3, KCNK4, KIF4B, KISS1, KLF4, KLHL1,
KLK7, LAMB2, LCN15, LDB3, LEFTY2, LGSN, LIPF, LOC124902436, LOXL4, LRRC19, LRRC61, LY6K, MAGIX, MBTPS2, MCF2L2, MCPH1, MEIOSIN, MIOX, MISP3, MMP10, MPO, MRPL15, MRPS15, MT1A, MYADML2,
MYL10, NCKAP1L, NDOR1, NIFK, NLRP6, NOMO2, NPIPB15, NT5C3B, OCM2, OPTC, OR13A1, OR13G1, OR2AJ1, OR52E4, OR52N5, OSR2, OXT, P2RX4, P2RY2, PAX7, PCARE, PCDHA3, PCDHA8, PCDHB10, PCP2,
PDCD1, PGR, PIWIL3, POPDC2, POTEE, POU4F2, PPM1K, PRDM1, PRDX1, PRR18, PSG3, PTCRA, PTGIR, RAG1, RGS4, RNASE9, RNF183, RNF224, RTP3, SELPLG, SIGLEC1, SLC22A25, SLC35B1, SLC36A3, SLC37A1,
SLC6A18, SMIM5, SMPD1, SNAI2, SPEM2, SPMIP11, SPMIP9, STAP1, STYXL2, SV2B, SYNGR4, TAF1L, TAF9, TAS2R19, TBC1D21, TEX38, TKFC, TMEM132C, TMEM132E, TMEM53, TMIGD1, TNFRSF9, TOMM22, TPSB2, TPSD1,
TRPV3, TSLIG3A, TSPAN19, TTC36, UGT2A1, VWC2L, WFDC11, WFDC6, WFDC8, YY1AP1, ZMYND10, ZMYND15, ZNF366, ZNF717
